CPC018 SKB 24H-puromycin hydrochloride-10.0
Homo sapiens, Enrichr library LINCS L1000 Chem Pert

Set type: genes differentially expressed after treatment with a drug or compound
Resource: https://clue.io/

Up-regulated or higher (96):
GNPDA1, GINS3, ABHD4, ATP5PF, CRISP3, CLOCK, CFAP45, CDK10, ITGA2B, CPOX, TCF3, BSPRY, CLCN7, CSK, NMRK1, ZNF287, NOTCH1, MELK, DTNA, ADAMTS8, ADCY9, TASL, IGHM, CYP2R1, MTMR7,
TAOK2, BEX4, GYG2, DNAJC9, ZNF589, PHGDH, GNAS, CTRB2, DDX18, MIF, DVL1, NCR3, DTWD1, BRAP, COL11A2, LRRC41, PTMA, NXT1, DIPK2B, DR1, HSP90B1, TRIM38, AGPAT5, NREP, HSPH1,
PKLR, MAP2K2, EML3, EPOR, HEXIM1, CLPX, HAVCR1, MEIS3P1, HERC6, TAPBPL, COL1A1, NRXN2, GRTP1, NBR1, UBE3B, AURKA, ARID4B, CENPC, LHCGR, TMEM50A, ARF6, HTR5A, CRK, ECEL1, PTK2B,
TMCC1, BFSP2, FSCN1, NUDT21, PKP3, ATRX, GAS2, C5, MAP3K7, MYG1, ZNF586, OR7E19P, SLC35A1, DCTN5, RHOV, RPL39L, TMEM97, ATG4B, DMD, DICER1, NFX1

Down-regulated or lower (189):
ARHGAP25, CHRNG, LAMP5, POP4, P2RY14, ATG4A, ANGEL2, NUP62, PSME4, HLA-DMA, CACNB1, SKP1, CEACAM1, PLK1, TP53, CD7, DTX2, VPS26C, APRT, CDC27, AP3D1, CSGALNACT2, ZMYM2, ATP8A1, CTNNA1,
CMA1, DSC1, CUL4B, CTSS, TBL1Y, KIAA0509, CHD7, LINC01565, TCERG1, LINC00574, HDAC6, CASP2, CACNA1I, TCF3, NPHS1, CPNE3, CEP85, MLL4, CCDC25, ARHGEF16, RADX, ALDH4A1, IL22RA1, NRXN2, FXR1,
PLXND1, CHRNA4, BRD4, CCDC92, CIB2, BID, COPZ1, UFM1, GGA1, CPNE6, ASAP2, DNAH3, MAPKAPK5, KIF5C, IKBKE, KDM6A, C2, P2RY2, ACAA2, COLGALT2, CCL19, ECPAS, HLA-DQB1, CASKIN2, FBXO9,
NOP14-AS1, CCL5, PDE4DIP, CRYZ, COPB2, HACD3, LSM5, CD3E, CCDC81, SFN, KIR2DL2, BMP3, ADAM17, KDELR3, IFNW1, C2CD2, CNOT7, IKBKB, CMPK1, PRMT2IP, TLK1, ITGB4, PANK4, ERBB2, HAGH,
RETREG2, CENPS, ISG20, ABHD6, FUBP1, ZNF783, PPP4C, AASDHPPT, APEH, NUCB2, CLN3, FRMPD4, HBB, NCKAP1, AKT1, CA4, FH, ID4, PYCR3, NUP98, BCLAF1, ANKRD49, IDH3A, NFKB2, PPP1R3A,
EIF3M, ELK1, CARTPT, AKR1A1, ALDH7A1, CHD8, CITED2, EIF4A1, TESK1, NPHS2, SHC1, CHN2, EGOT, ALPL, PIGB, KBTBD11, CDC14B, CARMIL1, CCKBR, CALML5, EFNA4, ADGRB3, CD55, ZNF148, IFT122,
KIFBP, BCKDK, CDK12, LILRB2, EHMT1, NALF2, ATP2A3, ASAP3, CAPN10, ADM, ARHGAP33, BLCAP, CCR9, CDKN2D, KLK2, ATP6V1C1, CNOT4, FAM120A, SLC5A6, ADO, FNDC4, C1orf115, CENPE, DCAF8, CHIC2,
RBCK1, BLK, NRF1, TARBP1, CALM1, NUP133, RNMT, KIAA0319L, ACO2, CDH6, AURKA, ATP6V0C, TPD52L2, CUL5
